# guaifenesin-4371

Organism: Homo sapiens
Source: Harmonizome dataset CMAP Signatures of Differentially Expressed Genes for Small Molecules
Set type: small molecule perturbation
Association: gene-small molecule associations by differential expression of gene following small molecule perturbation
Measurement: gene expression by microarray

Increased expression (97):
- HERC5 (HECT and RLD domain containing E3 ubiquitin protein ligase 5)
- PAX5 (paired box 5)
- DYRK1A (dual specificity tyrosine phosphorylation regulated kinase 1A)
- ATP11A (ATPase phospholipid transporting 11A)
- INTS1 (integrator complex subunit 1)
- PGR (progesterone receptor)
- LTBP4 (latent transforming growth factor beta binding protein 4)
- BST2 (bone marrow stromal cell antigen 2)
- CHRNA10 (cholinergic receptor nicotinic alpha 10 subunit)
- TRIO (trio Rho guanine nucleotide exchange factor)
- MUC3B (mucin 3B, cell surface associated)
- OBSCN (obscurin, cytoskeletal calmodulin and titin-interacting RhoGEF)
- TBX3 (T-box transcription factor 3)
- VTCN1 (V-set domain containing T cell activation inhibitor 1)
- ZFYVE9 (zinc finger FYVE-type containing 9)
- TRIM17 (tripartite motif containing 17)
- ELOVL5 (ELOVL fatty acid elongase 5)
- SLC9A7 (solute carrier family 9 member A7)
- CYSLTR2 (cysteinyl leukotriene receptor 2)
- AP1S1 (adaptor related protein complex 1 subunit sigma 1)
- SEMA4F (ssemaphorin 4F)
- RPL3L (ribosomal protein L3 like)
- KCNK12 (potassium two pore domain channel subfamily K member 12)
- C3 (complement C3)
- PIK3IP1 (phosphoinositide-3-kinase interacting protein 1)
- TSPAN32 (tetraspanin 32)
- KCTD17 (potassium channel tetramerization domain containing 17)
- IFNA17 (interferon alpha 17)
- MIA (MIA SH3 domain containing)
- ITGB7 (integrin subunit beta 7)
- MGAT3 (beta-1,4-mannosyl-glycoprotein 4-beta-N-acetylglucosaminyltransferase)
- OR10J1 (olfactory receptor family 10 subfamily J member 1)
- KLRA1P (killer cell lectin like receptor A1, pseudogene)
- POF1B (POF1B actin binding protein)
- IDS (iduronate 2-sulfatase)
- LMNB1 (lamin B1)
- FUT5 (fucosyltransferase 5)
- GAD2 (glutamate decarboxylase 2)
- BAX (BCL2 associated X, apoptosis regulator)
- GSK3A (glycogen synthase kinase 3 alpha)
- TRIM36 (tripartite motif containing 36)
- PDE10A (phosphodiesterase 10A)
- ZMIZ2 (zinc finger MIZ-type containing 2)
- TRIM10 (tripartite motif containing 10)
- CLCA1 (chloride channel accessory 1)
- MAU2 (MAU2 sister chromatid cohesion factor)
- CROCCP3 (CROCC pseudogene 3)
- MXD4 (MAX dimerization protein 4)
- SLC16A4 (solute carrier family 16 member 4)
- SSX1 (SSX family member 1)
- TNC (tenascin C)
- PVT1 (Pvt1 oncogene)
- ARVCF (ARVCF delta catenin family member)
- IKZF1 (IKAROS family zinc finger 1)
- SLC39A9 (solute carrier family 39 member 9)
- EMSY (EMSY transcriptional repressor, BRCA2 interacting)
- ABCC3 (ATP binding cassette subfamily C member 3)
- SPAM1 (sperm adhesion molecule 1)
- CALCR (calcitonin receptor)
- EZH1 (enhancer of zeste 1 polycomb repressive complex 2 subunit)
- S100A1 (S100 calcium binding protein A1)
- SNX13 (sorting nexin 13)
- RNASE2 (ribonuclease A family member 2)
- NOD2 (nucleotide binding oligomerization domain containing 2)
- HROB (homologous recombination factor with OB-fold)
- CAMK2B (calcium/calmodulin dependent protein kinase II beta)
- TTC39A (tetratricopeptide repeat domain 39A)
- CYRIA (CYFIP related Rac1 interactor A)
- GNGT1 (G protein subunit gamma transducin 1)
- PTPN12 (protein tyrosine phosphatase non-receptor type 12)
- MST1 (macrophage stimulating 1)
- KDM4B (lysine demethylase 4B)
- MBD2 (methyl-CpG binding domain protein 2)
- EPHA5 (EPH receptor A5)
- SNAP25 (synaptosome associated protein 25)
- ANGPT4 (angiopoietin 4)
- GK (glycerol kinase)
- HIRA (histone cell cycle regulator)
- ZNF467 (zinc finger protein 467)
- PBXIP1 (PBX homeobox interacting protein 1)
- ZFP64 (ZFP64 zinc finger protein)
- ITGA9 (integrin subunit alpha 9)
- PIP5K1A (phosphatidylinositol-4-phosphate 5-kinase type 1 alpha)
- ADAM5 (ADAM metallopeptidase domain 5 (pseudogene))
- CDH18 (cadherin 18)
- TAF1 (TATA-box binding protein associated factor 1)
- PPP3R1 (protein phosphatase 3 regulatory subunit B, alpha)
- GPER1 (G protein-coupled estrogen receptor 1)
- SLURP1 (secreted LY6/PLAUR domain containing 1)
- SIM2 (SIM bHLH transcription factor 2)
- BRF1 (BRF1 general transcription factor IIIB subunit)
- KCNC1 (potassium voltage-gated channel subfamily C member 1)
- SCAND2P (SCAN domain containing 2 pseudogene)
- UTS2 (urotensin 2)
- SHOX2 (SHOX homeobox 2)
- MAPK7 (mitogen-activated protein kinase 7)
- MIER2 (MIER family member 2)

Decreased expression (98):
AFF4, ALG12, AMT, ANKRD2, APLP1, ASIC3, BIRC7, C1orf105, CACNA1H, CCDC134, CCDC68, CD83, CDC42EP1, CDK20, CDK3, CNTFR, CRLF1, CYP2B7P, DAGLA, DNAH17, DNAJA4, DNASE1L2, EGR3, EPHA2, F2R,
FAM184A, FGD1, FGF23, FGL1, FKBP5, FKRP, FOSL1, FOXN2, FSHB, GABRR2, GAMT, GATA4, GJA9, GMPR, GPR39, GSTP1, H2AC13, HOXC4, IDI2-AS1, KIFC3, KIT, KLHL25, KMT5A, KREMEN2, KRT6B,
LGALS9, LRRTM2, LTBP2, MACF1, MACROH2A2, MAL, MAP3K1, MAP3K20, MAPK10, MCOLN3, MED31, MMP15, NALF1, NLRX1, OTUB2, PAK6, PDE12, PDPR, POLM, PRELID3A, PRF1, PRKAA2, PTPRE, RAB3D, RFPL1S,
RFXAP, RNF126P1, RNF19A, ROBO3, S100A7, SEMA4D, SERPINE2, SETD1A, SLC3A1, SNTA1, TRIM21, USP27X, VEGFB, VIPR1, WFDC2, ZCWPW1, ZNF37BP, ZNF41, ZNF492, ZNF506, ZNF532, ZNF639, ZNF750
